# BRD-K17075857_-666_A375_6.0_h_10.0_um

Organism: Homo sapiens
Source: Harmonizome dataset LINCS L1000 CMAP Signatures of Differentially Expressed Genes for Small Molecules
Set type: small molecule perturbation
Association: gene-small molecule associations by differential expression of gene following small molecule perturbation
Measurement: gene expression by L1000 assay

Increased expression (46):
- H1-2 (H1.2 linker histone, cluster member)
- TAGLN (transgelin)
- CD163 (CD163 molecule)
- SLC7A11 (solute carrier family 7 member 11)
- 1060P11.3
- MYC (MYC proto-oncogene, bHLH transcription factor)
- ARHGEF2 (Rho/Rac guanine nucleotide exchange factor 2)
- PHGDH (phosphoglycerate dehydrogenase)
- NUPR1 (nuclear protein 1, transcriptional regulator)
- NDRG1 (N-myc downstream regulated 1)
- RPS6KA2 (ribosomal protein S6 kinase A2)
- MTHFD2 (methylenetetrahydrofolate dehydrogenase (NADP+ dependent) 2, methenyltetrahydrofolate cyclohydrolase)
- MMP7 (matrix metallopeptidase 7)
- MAN1A1 (mannosidase alpha class 1A member 1)
- FABP4 (fatty acid binding protein 4)
- CERS6 (ceramide synthase 6)
- RRP8 (ribosomal RNA processing 8)
- SQSTM1 (sequestosome 1)
- THBS1 (thrombospondin 1)
- TXNRD1 (thioredoxin reductase 1)
- CD9 (CD9 molecule)
- LARP6 (La ribonucleoprotein 6, translational regulator)
- TSC22D1 (TSC22 domain family member 1)
- JAG1 (jagged canonical Notch ligand 1)
- SHB (SH2 domain containing adaptor protein B)
- TBX3 (T-box transcription factor 3)
- HMOX1 (heme oxygenase 1)
- AQP9 (aquaporin 9)
- GADD45A (growth arrest and DNA damage inducible alpha)
- PMAIP1 (phorbol-12-myristate-13-acetate-induced protein 1)
- XIST (X inactive specific transcript)
- DDIT4 (DNA damage inducible transcript 4)
- CD36 (CD36 molecule (CD36 blood group))
- VEGFA (vascular endothelial growth factor A)
- PHLDA2 (pleckstrin homology like domain family A member 2)
- ASNS (asparagine synthetase (glutamine-hydrolyzing))
- LY96 (lymphocyte antigen 96)
- NRGN (neurogranin)
- SAT1 (spermidine/spermine N1-acetyltransferase 1)
- H2AC6 (H2A clustered histone 6)
- SHMT2 (serine hydroxymethyltransferase 2)
- TMEM176B (transmembrane protein 176B)
- CA2 (carbonic anhydrase 2)
- SARS1 (seryl-tRNA synthetase 1)
- HERPUD1 (homocysteine inducible ER protein with ubiquitin like domain 1)
- FHL2 (four and a half LIM domains 2)

Decreased expression (17):
ACTB, HSP90AA1, FOSB, DNAJB1, PTCH1, RPS11, LAPTM4B, HSPA1A, IFITM2, HSPB8, TUBB4B, FLRT3, MXRA5, SCEL, FABP5, HSPA8, TSPAN8
